Gene set: PTGER4
Species: Homo sapiens
Database: Harmonizome dataset LINCS L1000 CMAP CRISPR Knockout Consensus Signatures
Description: prostaglandin E receptor 4 (subtype EP4). The protein encoded by this gene is a member of the G-protein coupled receptor family. This protein is one of four receptors identified for prostaglandin E2 (PGE2). This receptor can activate T-cell factor signaling. It has been shown to mediate PGE2 induced expression of early growth response 1 (EGR1), regulate the level and stability of cyclooxygenase-2 mRNA, and lead to the phosphorylation of glycogen synthase kinase-3. Knockout studies in mice suggest that this receptor may be involved in the neonatal adaptation of circulatory system, osteoporosis, as well as initiation of skin immune responses. [provided by RefSeq, Jul 2008] (NCBI Entrez Gene Database, 5734)
Link: https://ncbi.nlm.nih.gov/gene/5734
Set type: gene perturbation
Association: gene-gene associations by differential expression of gene A following perturbation of gene B
Measurement: gene expression by L1000 assay

Increased expression (248):
EVI2A FTH1 JCHAIN SNAI2 CXCL8 CCL20 MDK APOBEC3G RAMP1 PTP4A1 WT1 CXCL13 TMEM14B FST NVL SAMSN1 PRKACB PEG10 TIMM22 TWF1 MOSPD1 TAX1BP3 GALNT1 CD69 ODC1
HERPUD1 LCN2 TDP2 NPC2 APOBEC3B S100A2 COMMD8 BAG2 TFRC TMEM158 PLAAT4 CAMK2N1 ATP2B1 SST AMIGO2 BTK THBS1 CHIC2 ASS1 LAPTM4B OSBPL8 H2BC12 FKBP11 F2RL1 IFI6
HTRA1 ANPEP P4HA1 VCAM1 ITGAV BPHL GSTM3 DSP FABP1 PSMD10 CXCL2 HMGN4 MAGEA3 CLCA1 AKR7A2 MGAM WASL WTAP DMBT1 SFN SLC26A2 PSPH CITED2 AMDHD2 CLGN
NDUFB5 MMP11 H1-2 PDGFC LY96 SNAP25 ISG15 HSD11B2 GPNMB CPA3 REG1A LYPLA1 GSTO1 BIRC2 ZG16 CNPY3 CXCL3 SRGN GLRX2 BTG3 PTGDS ADAMDEC1 KRT19 CREM TNFRSF17
LGALS13 SLC35A3 TPSAB1 SEC23A ANXA4 PBLD NSL1 GPR137B GMFB SKP1 TXNDC9 HAUS3 COMMD3 ENC1 IL10RA CYTIP TARP IGFBP1 RGS1 CXCL1 RIN2 GADD45A MS4A1 MCUR1 KLRB1
SUPV3L1 MGAT2 IFIT1 CD8A HSPA1A CFB PLAU PAK1IP1 DSE HNMT QPRT SERPINB2 GMPR SMPDL3A BET1 IPO13 GOLT1B PARP12 SNRPG GPR88 OLFM4 HPRT1 SPON2 LXN NUAK1
RNF167 SLC26A3 CD86 NAV3 PHTF2 PHACTR1 APOC1 BASP1 UBE2W SMURF2 ALOX5 STK26 TFAP2A DCT MICAL2 IFI44 MEP1A CTSD SDHC METRN XCL1 SSX1 SI H2AC6 IFIT2
IFI35 GZMA CTH CNIH4 CD52 ADAM9 NDP LGALS2 MBL2 MPC2 CCL5 ZIC1 SCO2 TCEAL9 CACNA1A EIF4E2 CTBS BAMBI COL4A5 THAP12 C1D CA12 ITGAE ACSL4 CPM
MUC2 TEX30 CASP7 SPINK4 UGT2B17 RUNX3 SIKE1 IL1B COA3 RNF6 SLC25A16 TOB1 APOB ATP5MJ IL7R ADH5 POLB PENK AP3S1 TUBB2A DEGS1 TSNAX CD2AP SSR1 RALA
PPP1R2 SIRT5 PLA2G4A MRS2 ORC4 CLEC2B RAB9A EMX2 GAS6 ATOX1 POU2AF1 PLEKHF2 EAF2 MARCKS HSPB1 CHMP5 RAB13 CDKN3 TMEM106B UPP1 HLA-DQA1 PDE1A DDIT3

Decreased expression (250):
FHL1 FABP4 FMO2 RGS5 NRN1 SOX11 MGP GNAS ABLIM1 PPL CEACAM5 DDR2 AKAP12 SPARC IGFBP6 SERPINB4 VWF MTUS1 OXTR SFRP1 MYH11 DNAJA3 CD93 BMP4 FABP7
H1-0 ID4 AUTS2 AQP1 ALDH1A1 MYH10 NFIB RUFY3 NTRK2 MYO5C SPRR3 PGD WEE1 LMO3 DPYSL3 GSTP1 PTCH1 SERPINB3 U2AF1 SRSF1 TMPRSS11E EHD3 SERPINB5 LRIG1 NEBL
ZNF185 INSR RAD23B CXCL12 FSTL1 CD200 RASA4 TNS1 FBLN5 ADGRL2 HOXC6 KANK1 SRSF4 BHLHE41 DSG3 SASH1 ERG ASCL1 EIF4H TLE4 DHRS3 ALDH3A1 SORBS2 ANOS1 SIRT3
SEC14L1 ALCAM EMP1 PCDH9 SEMA3G TIMP3 LDB2 SYBU FRY PBX3 LIG1 MACF1 PTGIS PRMT1 LY6D SCEL FGFR1 VLDLR NASP GLUL CANX TMEM204 ICMT TGM2 HDAC6
PTPRN2 CEACAM6 ECHDC2 VEGFD CD14 RET XPO7 CLIC3 PALMD LMNB1 LRP4 GANAB SNX1 PBX1 SSBP2 EMP2 LIPG KMT2A ANXA3 MLEC PRMT2 STC2 SYNE2 MSL1 DHFR
LHFPL6 VCL CDH5 ASAP1 MPZL2 TMCC1 DMD AZGP1 ENTREP1 RAPGEF5 SPARCL1 GPD1L MSX1 FZD4 SMC1A TFDP1 AKAP1 DLST HMOX2 MTHFD1 C7 RBMS1 CX3CL1 GNAI1 CASP2
GNAQ LTBP2 NIBAN1 XIC SERPINA1 HNRNPAB GPX3 CST3 DNTT MFAP5 IGFBP5 MALL POLR3E TARBP1 EPRS1 TRIP10 THBS4 STOM ACKR3 SPRR1B SERPINB9 ABCC1 NR2F2 TMED9 PXDN
FILIP1L SLCO1B3 PRPF8 MKNK2 TIMP1 UTRN SRSF5 MAPRE2 CELSR2 GABRP EPHA2 A2M PIK3C2B CACNA1D PODXL NPIPA1 SIRPA HIP1 GIMAP4 CYP2E1 TALDO1 MEOX2 MSLN FAM184A TG
KLK10 GALNT12 H1-10 DIXDC1 PCYOX1 HACD3 TCF7 CYP1A2 MAT2A HNRNPA2B1 CASK VPS28 EIF2S3 RALGPS1 ARID1A ADIPOQ NUDT9 CAV2 TMEFF1 HNRNPA3 BGN COG7 OLFM1 NPIPB3 C1R
NES UBXN7 GRK5 HMGCS1 BCL6 IMPA2 SYNM HNRNPD PLCB4 PSMD11 HEATR1 NBEAL2 ADAMTSL3 CARHSP1 PFKFB3 SRC BAG3 ACADVL GPC3 SHMT1 DDX21 IRAK1 AOC3 NAV2 LGR5
